Organism: Homo sapiens
Source: Harmonizome dataset CM4AI KOLF21J CRISPRi Gene Perturbation Atlas
Set type: gene perturbation
Association: gene-gene perturbation associations by differential expression of gene A following perturbation of gene B
Measurement: gene expression by RNA-seq

Increased expression (27):
B3GAT2 MAFK GPA33 SUSD5 CSMD1 EHD1 SPINK2 AKT1S1 CCDC144A OST4 CLSTN3 FAM13C NLRP12 INPP5K ZNF416 RAPGEF5 ERCC6 SIGLEC10 IL20RA ZNF624 SYPL2 ANKRD37 EXOSC1 MGAT5B AGBL4
NTMT2 MMS22L

Decreased expression (30):
- LRRC37A2 (leucine rich repeat containing 37 member A2)
- CNTNAP3 (contactin associated protein family member 3)
- CRB3 (crumbs cell polarity complex component 3)
- NETO2 (neuropilin and tolloid like 2)
- E2F3 (E2F transcription factor 3)
- TEX2 (testis expressed 2)
- ARHGAP10 (Rho GTPase activating protein 10)
- RFXANK (regulatory factor X associated ankyrin containing protein)
- TXNRD1 (thioredoxin reductase 1)
- PAF1 (PAF1 component of Paf1/RNA polymerase II complex)
- TTC23L (tetratricopeptide repeat domain 23 like)
- CEP164 (centrosomal protein 164)
- INTS6L (integrator complex subunit 6 like)
- NOL9 (nucleolar protein 9)
- SNAP29 (synaptosome associated protein 29)
- ZNF557 (zinc finger protein 557)
- TTC14 (tetratricopeptide repeat domain 14)
- CNKSR3 (CNKSR family member 3)
- FBXO30 (F-box protein 30)
- RPRM (reprimo, TP53 dependent G2 arrest mediator homolog)
- PACRGL (parkin coregulated like)
- OGFOD2 (2-oxoglutarate and iron dependent oxygenase domain containing 2)
- MAST1 (microtubule associated serine/threonine kinase 1)
- TMEM216 (transmembrane protein 216)
- FBXW5 (F-box and WD repeat domain containing 5)
- CCDC92B (coiled-coil domain containing 92B)
- CHIC2 (cysteine rich hydrophobic domain 2)
- TMEM143 (transmembrane protein 143)
- CASTOR2 (cytosolic arginine sensor for mTORC1 subunit 2)
- AGBL3 (AGBL carboxypeptidase 3)

Gene list: EIF3F
eukaryotic translation initiation factor 3, subunit F.  (NCBI Entrez Gene Database, 8665)
